IDI1
Homo sapiens, Harmonizome dataset LINCS L1000 CMAP CRISPR Knockout Consensus Signatures

isopentenyl-diphosphate delta isomerase 1. IDI1 encodes a peroxisomally-localized enzyme that catalyzes the interconversion of isopentenyl diphosphate (IPP) to its highly electrophilic isomer, dimethylallyl diphosphate (DMAPP), which are the substrates for the successive reaction that results in the synthesis of farnesyl diphosphate and, ultimately, cholesterol. It has been shown in peroxisomal deficiency diseases such as Zellweger syndrome and neonatal adrenoleukodystrophy that there is reduction in IPP isomerase activity. [provided by RefSeq, Jul 2008] (NCBI Entrez Gene Database, 3422)

Link: https://ncbi.nlm.nih.gov/gene/3422
Set type: gene perturbation
Association: gene-gene associations by differential expression of gene A following perturbation of gene B
Measurement: gene expression by L1000 assay

Increased expression (249):
CHI3L1, RXRA, CHAC1, CD9, COL9A2, ALOX5AP, POLR2L, CTNND1, EXT1, TAX1BP3, BGN, P3H2, MET, HTRA1, LCN2, ELN, PKM, IGLL1, EHD2, SMAD7, PTK2B, DEGS1, BCAT2, POU2AF1, MEST,
NUCB1, WDR7, RRBP1, PLD3, DDAH1, DIPK1A, PFKM, SNX7, NXN, AMOTL2, AUTS2, TCTA, TLN1, ENC1, ACTN4, SHB, CTSD, IFNAR1, CKM, C1QA, TRIB2, PRUNE2, CXCL9, DENND2B, CBS,
ALDH3A2, MZB1, CTSZ, LEF1, PGGHG, LMNB2, SIRT3, VEGFA, JCHAIN, PKN1, CA12, PTGER4, HMGCS1, NSMF, GPX3, NOTCH1, CASP10, NAV2, ENO2, IPO13, ALDH2, ARHGAP22, EPHB2, ITGA8, C1QB,
CLIP2, CHST2, BPGM, NVL, H1-0, G6PD, LIMCH1, DPYD, RIPK4, BTBD2, GEM, CD81, EPHX1, PNPLA6, RAB8A, CLTC, RHOB, DLGAP4, MYBPC2, NMU, LAPTM5, GNA11, TCF7L1, SOCS2, SMYD3,
TPSAB1, ASNS, BUB1B, HAS2, SMCO4, PPP1R3C, XIC, TMEM158, ACTC1, AURKB, CX3CR1, CD84, LGR5, RBFOX2, CLDN4, BNIP3, MBL2, SLIT2, CD38, CDA, SLC4A2, TNFRSF17, PIP5K1C, PDE4A, ZBED2,
STK38, NISCH, ARID1A, RFTN1, CREB1, RIMS3, ARHGDIB, RALGDS, NDRG4, HLA-DQA1, KLHDC3, GRINA, UBE2M, PDLIM7, KIAA0930, ITGB2, LDOC1, CCR2, CAVIN1, TES, RAPSN, AP3D1, CIZ1, EFHD2, MYB,
CDC42EP1, BAX, KRT14, KIF5B, NCDN, RIC8A, BRD4, MAPKBP1, TENM4, EML3, SFRP4, CDC34, TRAPPC3, PALLD, PXN, ZNF274, BAHCC1, KHSRP, TUBA4A, DGKZ, ACADVL, EIF4G3, GATAD2A, RTL8C, MTRR,
NUMA1, SERPINI1, PLEKHM1, PLXNB2, STC2, MPRIP, PTP4A3, ARL4C, CLIP3, ZNF91, ARAP1, PMM2, YWHAH, ZNF22, RNF19B, RTL8A, NFIC, NID2, HCLS1, WASL, MMP2, AMPD3, POLR2E, GSDME, BIN1,
RAD23B, KANK2, RRAGA, EFNB2, KRT15, PTMS, ACTN1, FBXW2, GLS, MYH9, PCGF1, TSPAN12, DRAP1, ANAPC2, FBXL7, KDELR1, NAPA, GNAO1, CPSF4, RTN2, SH3BGRL3, KLK11, COXFA4L2, ADORA2B, PACSIN2,
GPSM2, ATP11B, SC5D, TNNC2, SIX1, S100A8, PRPF19, FSD1, EFEMP1, SHISAL1, WBP2, SLN, MMP12, NAGA, TMEM176B, PDGFRA, KCTD12, DGS2, INPPL1, CDK14, TPM4, NDRG3, CDH11, KLHL41

Decreased expression (250):
DAXX, IFI27, S100P, IFI6, CHN1, LYZ, ANXA1, MT1F, CA2, PEG3, AGTR1, CXCL8, SERPINA1, COL15A1, TFPI, ISG15, TCN1, ADIRF, TCIM, MX2, IFIT1, CXCL12, EPCAM, CDCA4, LMO2,
UGT2B28, FGF13, CD36, NPY1R, GOLGA8A, HBB, TFF3, MT1M, MX1, F3, STK10, TFF1, HERPUD1, MT1G, IFI44L, NOLC1, MT1H, TBX3, S100B, PROM1, SLC30A1, CASP2, ISG20, SERPINA3, MYO1C,
STOM, PTPRN2, TAF1D, RELN, BTG3, HAT1, SEMA6A, FABP4, AQP1, HSPA1A, RARRES1, OAS1, HSPD1, TPBG, ABCA8, LXN, GRB7, RBMS1, TSPAN8, PCK1, ZNF652, DKK1, BEX1, ROBO1, IFI44,
PDCD4, SFRP1, PAN2, SLC35A3, HSD17B2, SLC4A4, DDX21, CHN2, ASPH, HERC5, MT1X, SAT1, KRT23, GPM6B, SERPINA5, SPARC, ERGIC2, SYT1, OASL, MT1E, GAD1, OAS3, ATF3, GSTM3, TEX10,
EIF5, SORBS1, OAS2, EDN3, NPIPB3, AADAC, HSPE1, HSBP1, GLUD2, TMT1A, FGFR2, SCD5, TENT5A, ADH1B, LAGE3, MRPL18, SLC16A1, OLFM1, YAF2, MT1HL1, MAP1LC3B, HAL, GPC3, MAB21L2, OPHN1,
KRT18, CXCL14, SELENOP, IFNGR1, TRIM22, TFRC, TGFBR3, H2BC5, KRT8, ZNF721, GREM1, LINC00623, UGT2B15, CKS2, GMDS, CHGB, HLA-DOB, B3GALNT1, MT2A, UBE2B, VPS35, CFD, NAB1, P2RY14, DMAC2L,
ITIH5, NCK1, MPO, RSAD2, FKBP5, CRABP1, MDK, MIR22HG, GOLT1B, CTSC, MSX1, DMTF1, MFAP3L, IDE, TFDP1, SLC22A4, THBD, PRAME, PXMP2, EIF2S3, XRCC5, PNN, FABP5, CREM, CYB5R4,
TAC1, CHRDL1, SCAMP1, CXADR, SLC38A2, PON2, EIF5A, ADH5, SRPRB, MYO1B, IL17RB, ASRGL1, MUC5AC, DNMT3B, IL1R1, RALB, HEY1, PLLP, MATN2, PRR4, SCGB2A2, ELF1, SP110, SLC12A2, CRYZ,
GUCY2C, ME2, PDK4, SGK1, ABCG2, LRRFIP1, ATP2B1, AKAP7, GSTO1, PIP4K2C, UBE2E3, ASAP1, XBP1, PDE1A, NHS, TLK1, ALDH5A1, IQCK, HSPA4, GPRASP1, DIO2, PBLD, EAPP, LHX6, CCL14,
GUSBP3, ACKR1, ARL6IP1, SLC1A1, SNHG32, MAN1A1, GTF2H2B, PPP2R3C, PSMA7, HOMER1, IFIT3, PLP1, TSPAN1, DAZAP2, FAM13B, ADRA2A, SP100, GCK, ALDH18A1, TXN, SCGB1D2, FXYD3, TBL1XR1, ANXA5, HSPB8
